Organism: Homo sapiens
Source: DSigDB
Evidence: expression signature from Connectivity Map microarrays

Down in HL60 cells (1):
- SLC16A3 (solute carrier family 16 member 3)

Down in MCF7 cells (1):
- CYP1B1 (cytochrome P450 family 1 subfamily B member 1)

Up in MCF7 cells (6):
ATF3, CHAC1, DDIT3, DDIT4, GDF15, SLC7A11

Down in PC3 cells (1):
CYP1B1

Up in PC3 cells (9):
HERPUD1, HSPA5, CXCL2, DDIT4, ALAS1, HSPA6, PMAIP1, CXCL8, ATF3

Compound: butoconazole
